# SA-1919667

Organism: Homo sapiens
Source: Enrichr library LINCS L1000 Chem Pert Consensus Sigs
Set type: genes differentially expressed after treatment with a drug or compound
Resource: https://maayanlab.cloud/sigcom-lincs/#/Download

Up-regulated or higher (245):
CCNG1, AKR1C3, NFATC4, EVI2A, LGALS3, IGF2BP3, CASP4, LMBRD1, MME, BHLHE41, CD79B, DNTT, PIR, AEBP1, TRAM1, TKT, SLC38A6, COMP, HTRA1, LYRM4, STX7, TCEAL9, CYP1B1, BIK, ALCAM,
SULF1, AKR1B10, FZD5, PLAAT3, ANXA11, RDX, CAST, CD9, PDGFRL, MGST3, TPGS2, SRPX2, ITGA6, SMAGP, TMEM135, SCNN1A, ANXA3, PRKD3, MMP3, TBL1XR1, ESRP1, EFEMP1, TFPI2, MMP13, ACTA2,
LOX, SPINK1, GPX1, NEDD9, YPEL1, LGR5, CEP57, ADIRF, TMBIM1, PGD, MRPL48, BDH2, TCTN2, TGFBI, CGGBP1, TSC22D3, SERPINI1, ZNF395, ATP6V1G1, PDGFD, GGPS1, GBE1, GRB7, CD34, EIF1AY,
GPX2, COL11A1, F5, LIMCH1, ATF3, EEF1AKMT3, NRN1, ATP6V1H, THBS4, IPO13, ELF3, ECM2, DDIT3, EMP1, PCCA, ALDH1A1, HACD3, BLNK, ADD3, UBE2E3, CSGALNACT1, ACOT13, TMPRSS4, CYB5A, GJA1,
DEPP1, GSTP1, S100A8, TSKU, MLF1, PCK1, KLHDC2, ICAM1, GULP1, ITGBL1, LPAR1, CLIC4, CD52, FABP4, TMEM47, IGFBP6, MMP1, FBN2, ADI1, ELK3, TSPAN31, PPOX, GLUL, CHN1, FAM162A,
P2RX5, SH3TC1, POPDC3, LRRC15, RPS4Y1, LTBP2, TXNIP, AKR1C2, THY1, SFRP4, ERGIC3, ERG, FAP, VEGFC, ADPRM, COL5A2, SC5D, SERPINF1, EPHB2, STEAP1, KDM5D, NPC2, SCD, ITGAE, NAXD,
SKAP2, ADM, REXO2, CIAO3, NOTCH3, FLRT2, SAV1, LEFTY1, MAP7, FRMD4B, USP25, KLK10, CFI, CD36, AREG, MRPS16, ANXA1, TPST2, FNTA, GALNT3, MFAP2, CTSK, RBBP4, REEP5, IGLL1,
DACH1, DHRS3, MAT2B, S100A9, LDHB, S100P, TGIF1, ECI2, EPCAM, NT5E, ADK, UCHL1, COL10A1, DAB2, DDIT4, VIM, RGS3, HMOX1, YPEL5, COL5A1, MNAT1, HLA-DMB, CXCL8, MXRA8, GGH,
RABGAP1, CHAC1, RGCC, GPNMB, STK39, GPRC5A, RPIA, KLK6, RNASE1, PERP, PAK1, S100A7, GDF15, ZFAND1, NINJ2, AKR1C1, RAI14, GBP2, FTH1, CEACAM6, EMX2, LTBP1, TMEM126B, ID3, STOM,
GSTO1, STK24, ECM1, TPSAB1, CDK4, KRCC1, PHF11, GNAI1, LRRC17, HEBP2, C1QTNF3, MDK, IFITM1, TMT1A, MECOM, CLEC2B, UPK1B, TPSB2, HILPDA, SAT1

Down-regulated or lower (248):
KCND3, CORO1C, ARL4A, CHRDL1, COTL1, PAFAH1B1, HSPB8, TNC, MAN2B1, XYLT1, GPC1, PRR11, NFIC, RTN2, EIF5A, LY6E, TMEM255A, TMSB15A, PSME4, NFASC, MAPK6, PTBP2, TLE4, NELL2, MICAL1,
KAZN, CBS, MAF, DST, SRRT, PDGFRA, SMTN, NANOG, TCTA, SDC3, ETV5, NFKB2, LAPTM4B, GNE, CD40, TRIM14, DTL, RTN1, TBL1X, ADGRG6, SNX10, ARHGAP29, CD53, AHSG, MAGED1,
CHST2, MT1F, SERPINA5, COL6A2, ALDH3A2, CCL4, REV3L, KIF5B, SRRM2, HSD17B6, SERPINA1, DMD, CUX1, CTPS1, ZNF83, EGR2, CNR1, OLIG2, MUC5B, REEP1, FLNA, MAMLD1, HEY1, TF, ADAM22,
DYRK3, CXCL5, VASP, ADO, TENT5A, NOTCH2NLA, ZZEF1, SUB1, MATN2, SOWAHC, DIP2A, SEMA4C, ZNF318, FGF9, TYMP, CLU, OBSL1, GPM6A, NHERF1, GOLGA8A, PDZK1, MT1E, CXCL13, MAOB, ADAT1,
L1CAM, ABCG2, UBP1, COBL, MGLL, KIT, CDK11A, DHRS2, ADNP2, MT1X, PAPSS2, PPP2R3A, RBPMS, MAGEA12, KIF3B, YY1AP1, NPTX2, PROM1, NES, FUS, PLIN2, TATDN2, FNBP1, C1QB, UQCRFS1,
ISG15, MPPED2, NACC2, CDC25B, C1QA, MT2A, BEX1, KCTD5, ADAMDEC1, ANPEP, MAN2A1, TGFB1, PDLIM5, MT1H, FGG, MAGEB2, SMC1A, SEZ6L2, CCR7, TFAP2C, DLK1, COL4A5, SCG2, AP1G1, C3AR1,
APOB, DNAJA3, SACS, ZNF160, PRSS21, PLEK, CITED2, PRKCB, ZNF721, EPN2, FZD1, NPTN, GREB1, ESR1, PHLDA1, EIF4G1, FCGBP, NCOR2, HS3ST1, RASSF4, KCNK3, PMP22, AGT, GYS1, PTCH1,
PDZK1IP1, ELF5, NBPF10, CRYAB, GPR183, ECHDC2, ACTN4, ACTC1, FAM13B, SCN3A, GPRASP1, SOX11, CHGB, CX3CR1, MYBL1, HNRNPM, GATM, IRF8, TMEM158, KCNMB1, LGR4, GOLGA8H, PLAC8, FBXW12, MAGEA3,
NID1, SLC26A2, TLR4, CXCL6, STEAP3, GNA11, ASCL1, SAMSN1, RGS1, ATP8B1, NAP1L3, PGBD5, FCER1G, NAA15, CDC42EP4, OLR1, ELP1, SYNE2, ZNF512B, SLC24A3, PRUNE2, COL6A1, EPB41L3, GSPT1, ABAT,
NBEA, NEFH, ZNF586, ALOX5AP, CORO1A, NCAM1, PEG3, NPY1R, SUSD4, TUBB2A, AZGP1, DCX, ADCY9, TGFBR3, MAGEA6, KIF20A, DMXL2, PLK2, MDC1, TMEM176B, SOAT1, TENM1, GRIA2
